Gene list: CPC006 NCIH1836 6H-BRD-K56411643-10.0
Species: Homo sapiens
Database: Enrichr library LINCS L1000 Chem Pert
Set type: genes differentially expressed after treatment with a drug or compound
Resource: https://clue.io/

Up-regulated or higher (140):
- CACNG4 (calcium voltage-gated channel auxiliary subunit gamma 4)
- ENSA (endosulfine alpha)
- ESR1 (estrogen receptor 1)
- NPM1 (nucleophosmin 1)
- NABP1 (nucleic acid binding protein 1)
- HUS1 (HUS1 checkpoint clamp component)
- PAX4 (paired box 4)
- HIGD2A (HIG1 hypoxia inducible domain family member 2A)
- ABCC6 (ATP binding cassette subfamily C member 6)
- JMJD7 (jumonji domain containing 7)
- ADAP2 (ArfGAP with dual PH domains 2)
- ABCC5 (ATP binding cassette subfamily C member 5)
- PLIN3 (perilipin 3)
- ABR (ABR activator of RhoGEF and GTPase)
- HEMK1 (HemK methyltransferase 1, mitochondrial release factors N(5)-glutamine)
- SNX11 (sorting nexin 11)
- EN1 (engrailed homeobox 1)
- NPHS2 (NPHS2 stomatin family member, podocin)
- CCKAR (cholecystokinin A receptor)
- CCNF (cyclin F)
- HTR5A (5-hydroxytryptamine receptor 5A)
- MIA2 (MIA SH3 domain ER export factor 2)
- KDM4B (lysine demethylase 4B)
- CASKIN2 (CASK interacting protein 2)
- HACL2 (2-hydroxyacyl-CoA lyase 2)
- DTL (denticleless E3 ubiquitin protein ligase adapter)
- PKP3 (plakophilin 3)
- ADH5 (alcohol dehydrogenase 5 (class III), chi polypeptide)
- APBA1 (amyloid beta precursor protein binding family A member 1)
- ATXN10 (ataxin 10)
- GOLPH3 (golgi phosphoprotein 3)
- TCP11L1 (t-complex 11 like 1)
- NR2F6 (nuclear receptor subfamily 2 group F member 6)
- PRY (PTPN13 like Y-linked)
- KIF18B (kinesin family member 18B)
- ARHGAP35 (Rho GTPase activating protein 35)
- PMP22 (peripheral myelin protein 22)
- ZNHIT3 (zinc finger HIT-type containing 3)
- NR2E3 (nuclear receptor subfamily 2 group E member 3)
- CCR1 (C-C motif chemokine receptor 1)
- PPAN (peter pan homolog)
- INHBE (inhibin subunit beta E)
- ZC3H7B (zinc finger CCCH-type containing 7B)
- ZNHIT2 (zinc finger HIT-type containing 2)
- HSP90B1 (heat shock protein 90 beta family member 1)
- ZNF586 (zinc finger protein 586)
- ITGB5 (integrin subunit beta 5)
- KHDRBS3 (KH RNA binding domain containing, signal transduction associated 3)
- SNHG20 (small nucleolar RNA host gene 20)
- CREB1 (cAMP responsive element binding protein 1)
- CYP2W1 (cytochrome P450 family 2 subfamily W member 1)
- EP300 (EP300 lysine acetyltransferase)
- CD93 (CD93 molecule)
- ZNRF4 (zinc and ring finger 4)
- ZNHIT1 (zinc finger HIT-type containing 1)
- EIF2S2 (eukaryotic translation initiation factor 2 subunit beta)
- CLN3 (CLN3 lysosomal/endosomal transmembrane protein, battenin)
- ZNF839 (zinc finger protein 839)
- FN1 (fibronectin 1)
- ZNF787 (zinc finger protein 787)
- TNK2 (tyrosine kinase non receptor 2)
- PWP1 (PWP1 homolog, endonuclein)
- IER3IP1 (immediate early response 3 interacting protein 1)
- ULK2 (unc-51 like autophagy activating kinase 2)
- KAT7 (lysine acetyltransferase 7)
- FOXC2 (forkhead box C2)
- MELK (maternal embryonic leucine zipper kinase)
- TNFAIP8 (TNF alpha induced protein 8)
- DICER1 (dicer 1, ribonuclease III)
- OLFML2B (olfactomedin like 2B)
- KIAA0509
- CRBN (cereblon)
- CD24 (CD24 molecule)
- SHC1 (SHC adaptor protein 1)
- CACNG5 (calcium voltage-gated channel auxiliary subunit gamma 5)
- GABRG2 (gamma-aminobutyric acid type A receptor subunit gamma2)
- HIC2 (HIC ZBTB transcriptional repressor 2)
- CYP2R1 (cytochrome P450 family 2 subfamily R member 1)
- CLU (clusterin)
- ANXA2P1 (annexin A2 pseudogene 1)
- ZPBP (zona pellucida binding protein)
- PTK2B (protein tyrosine kinase 2 beta)
- GYG2 (glycogenin 2)
- AKAP13 (A-kinase anchoring protein 13)
- COPZ1 (coat protein complex I subunit zeta 1)
- SIRT3 (sirtuin 3)
- ZNF79 (zinc finger protein 79)
- ZNF84 (zinc finger protein 84)
- NEU2 (neuraminidase 2)
- CLCNKB (chloride voltage-gated channel Kb)
- MSX1 (msh homeobox 1)
- TBC1D1 (TBC1 domain family member 1)
- IL22RA1 (interleukin 22 receptor subunit alpha 1)
- ZNF783 (zinc finger protein 783)
- ASCC1 (activating signal cointegrator 1 complex subunit 1)
- HNF4G (hepatocyte nuclear factor 4 gamma)
- PNLIPRP1 (pancreatic lipase related protein 1)
- GABRP (gamma-aminobutyric acid type A receptor subunit pi)
- ZRSR2 (zinc finger CCCH-type, RNA binding motif and serine/arginine rich 2)
- CEP104 (centrosomal protein 104)
- NPBWR2 (neuropeptides B and W receptor 2)
- HHLA1 (HHLA1 neighbor of OC90)
- HSPH1 (heat shock protein family H (Hsp110) member 1)
- CSK (C-terminal Src kinase)
- CFAP68 (cilia and flagella associated protein 68)
- SPAG1 (sperm associated antigen 1)
- COCH (cochlin)
- POLR1HASP (POLR1H antisense, pseudogene)
- NPHS1 (NPHS1 adhesion molecule, nephrin)
- ARHGAP33 (Rho GTPase activating protein 33)
- HNRNPA3 (heterogeneous nuclear ribonucleoprotein A3)
- KATNA1 (katanin catalytic subunit A1)
- KAZN (kazrin, periplakin interacting protein)
- EDA (ectodysplasin A)
- NRP2 (neuropilin 2)
- AASS (aminoadipate-semialdehyde synthase)
- ZSCAN12 (zinc finger and SCAN domain containing 12)
- ZNHIT6 (zinc finger HIT-type containing 6)
- EPS8 (EGFR pathway substrate 8, signaling adaptor)
- RITA1 (RBPJ interacting and tubulin associated 1)
- PLCE1 (phospholipase C epsilon 1)
- HBB (hemoglobin subunit beta)
- PHGDH (phosphoglycerate dehydrogenase)
- PVR (PVR cell adhesion molecule)
- ZYX (zyxin)
- ZP2 (zona pellucida glycoprotein 2)
- CEP68 (centrosomal protein 68)
- HAX1 (HCLS1 associated protein X-1)
- BCL2 (BCL2 apoptosis regulator)
- CCL25 (C-C motif chemokine ligand 25)
- OSGIN1 (oxidative stress induced growth inhibitor 1)
- HOMER2 (homer scaffold protein 2)
- UTP25 (UTP25 small subunit processome component)
- ACAA2 (acetyl-CoA acyltransferase 2)
- ATP6V0C (ATPase H+ transporting V0 subunit c)
- IL16 (interleukin 16)
- IL12A (interleukin 12A)
- ITGB3 (integrin subunit beta 3)
- INTS9 (integrator complex subunit 9)
- REX1BD (required for excision 1-B domain containing)

Down-regulated or lower (60):
F7 AGL CDKN1C CROCCP2 CDC25A ASB1 ID2 RAB21 NOL3 OGDH FFAR2 MYBL2 CLSTN1 CCDC40 CCDC33 BABAM2 CLCN7 DRAP1 BEX4 AP3S2 CTNNA1 ATP2B2 MPZL1 PCMT1 CCHCR1
ALOX5AP KYAT3 NALF2 ALDH4A1 CDK16 NPRL3 CBLB GAPDH BAX TSPAN4 ADAM3A CALM1 ATXN7L1 AAK1 IKBKB RAB31 GTF2IRD1 JMJD6 HAVCR1 CCL5 GTF3A ITGB5 COPB2 DLGAP1 DCP1A
DRD1 KCNMA1 DLK2 CNTLN DAXX CMA1 GRIN1 DCPS AQP1 ADRB3
